CPC005 A375 6H-hydrocortisone hemisuccinate-10.0
Homo sapiens, Enrichr library LINCS L1000 Chem Pert

Set type: genes differentially expressed after treatment with a drug or compound
Resource: https://clue.io/

Up-regulated or higher (52):
- ZNF287 (zinc finger protein 287)
- APOC4 (apolipoprotein C4)
- VAMP1 (vesicle associated membrane protein 1)
- HSPH1 (heat shock protein family H (Hsp110) member 1)
- DNAJC22 (DnaJ heat shock protein family (Hsp40) member C22)
- DTNB (dystrobrevin beta)
- ADA (adenosine deaminase)
- HBS1L (HBS1 like translational GTPase)
- ZSCAN18 (zinc finger and SCAN domain containing 18)
- JUN (Jun proto-oncogene, AP-1 transcription factor subunit)
- C2 (complement C2)
- IFT74 (intraflagellar transport 74)
- CCT8L2 (chaperonin containing TCP1 subunit 8 like 2)
- CEP85 (centrosomal protein 85)
- ERBB3 (erb-b2 receptor tyrosine kinase 3)
- CD164 (CD164 molecule)
- ACKR4 (atypical chemokine receptor 4)
- BRCA2 (BRCA2 DNA repair associated)
- PTPN12 (protein tyrosine phosphatase non-receptor type 12)
- MYO9B (myosin IXB)
- PTMA (prothymosin alpha)
- BCL7A (BAF chromatin remodeling complex subunit BCL7A)
- IDH2 (isocitrate dehydrogenase (NADP(+)) 2)
- ALG6 (ALG6 alpha-1,3-glucosyltransferase)
- DYRK1B (dual specificity tyrosine phosphorylation regulated kinase 1B)
- ADH5 (alcohol dehydrogenase 5 (class III), chi polypeptide)
- EEF1D (eukaryotic translation elongation factor 1 delta)
- KIAA0509
- MELK (maternal embryonic leucine zipper kinase)
- PCM1 (pericentriolar material 1)
- GOSR2 (golgi SNAP receptor complex member 2)
- ARSL (arylsulfatase L)
- ASGR2 (asialoglycoprotein receptor 2)
- IL1R1 (interleukin 1 receptor type 1)
- NXT1 (nuclear transport factor 2 like export factor 1)
- CASP6 (caspase 6)
- ANKRA2 (ankyrin repeat family A member 2)
- CCDC91 (coiled-coil domain containing 91)
- PPIG (peptidylprolyl isomerase G)
- HESX1 (HESX homeobox 1)
- CIB2 (calcium and integrin binding family member 2)
- CAPRIN1 (cell cycle associated protein 1)
- FAM53B (family with sequence similarity 53 member B)
- ASH1L (ASH1 like histone lysine methyltransferase)
- DCAF7 (DDB1 and CUL4 associated factor 7)
- HLA-F-AS1 (HLA-F antisense RNA 1)
- GZMK (granzyme K)
- KAZALD1 (Kazal type serine peptidase inhibitor domain 1)
- IQCK (IQ motif containing K)
- ATP6V0E1 (ATPase H+ transporting V0 subunit e1)
- HMGN2 (high mobility group nucleosomal binding domain 2)
- ANGEL2 (angel homolog 2)

Down-regulated or lower (47):
- AGL (amylo-alpha-1,6-glucosidase and 4-alpha-glucanotransferase)
- APEH (acylaminoacyl-peptide hydrolase)
- APOOL (apolipoprotein O like)
- ARHGAP25 (Rho GTPase activating protein 25)
- ARRB2 (arrestin beta 2)
- ATOSB (atos homolog B)
- BCAR3 (BCAR3 adaptor protein, NSP family member)
- BMP15 (bone morphogenetic protein 15)
- BNC2 (basonuclin zinc finger protein 2)
- BPIFA1 (BPI fold containing family A member 1)
- BRD3OS (BRD3 opposite strand)
- BTD (biotinidase)
- CCDC121 (coiled-coil domain containing 121)
- CDH17 (cadherin 17)
- CDH6 (cadherin 6)
- CDHR1 (cadherin related family member 1)
- CDK10 (cyclin dependent kinase 10)
- CILP (cartilage intermediate layer protein)
- CLCNKB (chloride voltage-gated channel Kb)
- COPS7B (COP9 signalosome subunit 7B)
- COPS8 (COP9 signalosome subunit 8)
- CTRB2 (chymotrypsinogen B2)
- DDR1 (discoidin domain receptor tyrosine kinase 1)
- DDX28 (DEAD-box helicase 28)
- DNPH1 (2'-deoxynucleoside 5'-phosphate N-hydrolase 1)
- DR1 (down-regulator of transcription 1)
- DTNA (dystrobrevin alpha)
- ECEL1 (endothelin converting enzyme like 1)
- EXOSC4 (exosome component 4)
- FOXC2 (forkhead box C2)
- HAVCR1 (hepatitis A virus cellular receptor 1)
- IGHM (immunoglobulin heavy constant mu)
- ITGB1BP1 (integrin subunit beta 1 binding protein 1)
- JAG1 (jagged canonical Notch ligand 1)
- KLHL35 (kelch like family member 35)
- MBNL1 (muscleblind like splicing regulator 1)
- NR3C2 (nuclear receptor subfamily 3 group C member 2)
- NSUN6 (NOP2/Sun RNA methyltransferase 6)
- PCLAF (PCNA clamp associated factor)
- PHKG2 (phosphorylase kinase catalytic subunit gamma 2)
- PIGF (phosphatidylinositol glycan anchor biosynthesis class F)
- PNMA2 (PNMA family member 2)
- PSG3 (pregnancy specific beta-1-glycoprotein 3)
- RASGRP2 (RAS guanyl releasing protein 2)
- TAFAZZIN (tafazzin, phospholipid-lysophospholipid transacylase)
- TAPBPL (TAP binding protein like)
- ZNF10 (zinc finger protein 10)
